Set: BF-08-RW47_0.01uM
Species: Homo sapiens
Database: Harmonizome dataset NIBR DRUG-seq U2OS MoA Box Gene Expression Profiles
Description: Dose=0.01uM, N,N-dimethyl-2-(5-phenyl-1H-indol-3-yl)ethanamine, HTR1D agonist;5-HT1D Agonists targeting HTR1D (Novartis, 44211916)
Link: https://pubchem.ncbi.nlm.nih.gov/compound/44211916
Set type: drug perturbation
Association: gene-drug perturbation associations by differential expression of gene following drug perturbation
Measurement: gene expression by RNA-seq

Increased expression (19):
- PTPMT1 (protein tyrosine phosphatase mitochondrial 1)
- HHATL (hedgehog acyltransferase like)
- NEURL3 (neuralized E3 ubiquitin protein ligase 3)
- UQCRQ (ubiquinol-cytochrome c reductase complex III subunit VII)
- HRH3 (histamine receptor H3)
- GOLGA7B (golgin A7 family member B)
- C6orf58 (chromosome 6 open reading frame 58)
- ESAM (endothelial cell adhesion molecule)
- TMEM151B (transmembrane protein 151B)
- SYT5 (synaptotagmin 5)
- FAU (FAU ubiquitin like and ribosomal protein S30 fusion)
- EGR4 (early growth response 4)
- KCNB2 (potassium voltage-gated channel subfamily B member 2)
- MRPL52 (mitochondrial ribosomal protein L52)
- FAM110A (family with sequence similarity 110 member A)
- DNAH17 (dynein axonemal heavy chain 17)
- RPS12 (ribosomal protein S12)
- CXCL8 (C-X-C motif chemokine ligand 8)
- UTS2 (urotensin 2)

Decreased expression (4):
- CLU (clusterin)
- TLN1 (talin 1)
- PPP1CA (protein phosphatase 1 catalytic subunit alpha)
- STX16 (syntaxin 16)
